HNF4G knockdown 96h HA1E
Homo sapiens, Enrichr library L1000 Kinase and GPCR Perturbations

Set type: genes differentially expressed after knockdown, knockout, mutation or overexpression of the named gene
Resource: https://clue.io/

Up-regulated or higher (300):
ELL, KRTAP1-3, HYDIN, HEXA-AS1, ZNF277, HYAL2, RASL12, WWP2, NHLH2, LUZP2, LGALS14, PLEKHH3, TUSC3, PSTPIP1, CALY, USP18, SULT2A1, KCNJ3, DRP2, PLG, ZMYND10, TRPM6, NGFR, MLLT1, TTLL5,
GDI2, BTN2A3P, INCENP, GCG, CCL27, MTERF1, TEX13B, CDK20, CCDC70, OTULINL, CELA2A, GOLGA8G, EPM2A, TESPA1, LHX5, SELL, TAS2R14, PPIP5K1, TEX28, RBMS2, ASB1, LOC100170939, OR1F2P, VPS53, CR1,
PCDHA9, LCN1, EPO, CD84, FARP2, ACTR3, RPL10L, ZSCAN12, PLOD3, CMKLR2, P2RX3, ZNF79, ERH, NEU2, OCA2, ITPR2, LGI1, CCDC177, KCNN2, LOC100130741, PRKCQ, FOXH1, CCT4, CACNA1B, MR1,
CLEC16A, GRIN1, GSTA1, UGT2A3, HAUS6, ZBTB1, FBXO22, ATP5F1B, SRD5A1, KIN, PPP2R2D, PRO2964, PSMA7, HCP5, RPL7, CALCR, EFNA2, SEPHS1, DEFA6, PNLIP, CPNE6, NEUROG3, SPPL2B, TNFRSF10D, CCDC85B,
CD80, GRIK5, FRMD8, MC2R, ZNF225, GJB1, NFKB2, ATP2B3, LOC284244, RRAGB, TUBGCP2, H1-6, IFNG, ZNF442, INS, SERPINB4, HLA-DRB6, PSMC1, MLYCD, ADRA1B, PDAP1, ZNF274, CD2BP2, XRCC6, MAGOH2P,
ANGPT4, KLHL11, GNG7, DOC2B, UBC, RPL18, ZNF280B, ENTPD5, DTNA, MTSS2, EDRF1, SHROOM2, USP7, MAGOH, XIAP, HMGN5, CEP72, PNLIPRP1, ZNF460, PRKX, LBP, TMSB4Y, USP27X, THNSL1, MPC1,
MCUR1, GRIN2D, ADAM18, ANKS1B, BTN2A1, ADRB2, ZBED8, PRDM1, RAB17, NDOR1, GK3, FSHB, CHAD, GNAT1, P2RX2, REST, CD5L, RTEL1, C14orf93, CPT1A, IL12A, MTX2, SLC10A3, MAMLD1, RAB35,
ZNF180, GOLGA5, RBMXL2, TRPC3, SIRT5, PLSCR2, TACR1, PPCDC, MKRN1, CDK5R1, ARID3B, CDKN2A-AS1, MBP, PPM1A, PDZD2, ABHD10, LOC441204, LILRA1, TRPM8, PHYH, ACOX1, PPIAL4A, ZNF391, TTK, TBCA,
ECT2, CYP2R1, BTNL3, CSH2, TNIP2, TRMT2A, TRMT61A, IL2, ABRAXAS2, NDUFB6, TUBB2B, GPR135, PIN1P1, MAP2K7, ADM2, GCKR, MKRN7P, STAT1, BCL2L10, MON2, LOC100130354, NOL10, OMP, NR5A1, NOP14,
KRT35, TUBAL3, SPOCK3, GK, ATXN7L3B, ZNF493, PAFAH2, CCNK, NGF, HCG9, NSMCE4A, PGS1, OGFR, MYO15A, DGKE, MCL1, CPT2, SERPINB3, BAAT, RASL10A, ENOPH1, TMEM231, CSGALNACT2, AVPR1A, RIOK3,
PLP1, RPL21, CHRND, RAB40AL, SNTG2, SLC28A2, ZNF84, RRS1, SNX2, KLF17P1, DNAAF1, TRRAP, NPC1, PDCD6, RPIA, SIGLEC8, ZNF667, SCN10A, CBFA2T2, MAP3K13, MIR622, TLX3, RNF32, P4HB, RBM10,
STX6, PDIA2, WAC, MORN1, BRMS1, SHBG, LOC390940, CTNNA3, THAP3, MOGAT2, KNL1, HTR7, THRAP3, DLGAP1, SPAG1, LPAR1, FSTL4, IFNA6, KIAA0087, HTR7P1, FUT5, SERPINF2, BMP3, GPR88, B4GALT6

Down-regulated or lower (300):
TOR1A SUZ12 KPNA1 CDKN2A SCGB2A1 SLC35F2 RGS6 PPP5C GNAS REG1B EEF1G COL9A2 GSTK1 FAM131B CD177 CCR4 EDAR CABP5 RET KDM3A KCNC4 ANXA2P3 OPLAH GREB1L ARSB
NCAPG2 NSD1 RPS3A SMO NHLH1 FBXL14 LOC145678 AOC3 SORCS3 CCND1 LRP2 WFS1 CST1 APOL2 THEM6 CYP4A22 OTUD7B RARRES1 KRT38 CBX5 EHD1 LARGE1 ELP4 FAM204A CSPG5
RPL22 MS4A1 SNX15 DCAF8 B3GALT5 HOXC5 ESR1 TTLL12 RPL32 KIAA0753 MYO7A NAALADL1 RBBP6 SON TTPA LRFN3 DENND4A DNAJC9 TP53BP2 STAMBPL1 CDC23 DSTNP2 IGFBP7 MAP4 MAP4K2
GTF3C2 PTPRS DCUN1D1 TBC1D1 GRM6 UPK3B GIGYF2 PROC TMEM123 FAR2 NDUFAF7 KHSRP NDUFB2 IL16 GLB1 RAD54B RPL13A TMEM164 LRRC49 VSX1 CSF3R AQP6 TCP11L1 EMC1 TAFAZZIN
XPO4 PCDHA3 SPTBN2 LOXL2 FZD2 AGAP2 EEF1AKMT3 PBX2 PELP1 FKBP6 TTTY14 CENPO EIF4G3 RPS4X USP24 RPLP1 HS3ST3B1 MRM1 POLR3K MRPS27 GATAD2A TEX41 NPAT MTF1 CACNA1F
NLGN4Y LOC100129250 KCNJ14 SECTM1 OBSL1 GLA SRRM1 FAM107A CCN6 DDAH1 FSCN3 SH2B1 PCCB ELAC2 RPL19 HMGB1 PRSS22 TLR5 CACTIN LRRC1 ZSCAN5A NDUFA9 BTD DONSON MMP27
WNT5A CDH22 MSN FGF18 DDRGK1 ARHGEF10L ZXDC PLEKHA5 CD44 ZNF335 PLEKHA2 GJA1 FSTL1 NAGLU CHRNA6 SCIN TXNRD2 CLUL1 THTPA SDC1 EXTL1 HOXA10 GFM1 NISCH HMGXB3
B4GALT2 EVPL RPL29 COX10 PEX19 BCO1 QTMAN TRAPPC3 NIF3L1 EFS RPS27 OS9 KCNG1 PICALM ZNRD2 DIAPH3 GJB3 SMUG1 WWTR1 NFATC2IP AKAP5 PRDM13 EXOG NCLN GGCX
KRT85 HTR3B RPS13 NR4A1 DELE1 MYBBP1A RETSAT GLI1 TBC1D10B VPS9D1 SCNN1D SLCO1A2 NPY2R ZSWIM8 ZNF668 NETO2 AVP ENTREP3 NRG1 CCDC92 WDR6 SULT1E1 MAN2B2 FZD6 YIPF4
DERA NOP14-AS1 IGHG1 CBX8 POLRMT DENND5B NKAPD1 TASOR DNM1 OR7A17 DNAJB12 CFAP410 ARMC9 CTNNA2 MPZL2 PCDH1 WAPL FASTKD3 HIVEP3 OTUB1 SLC30A4 TRPV2 TAAR2 ODAD2 MCM2
CCR8 ZPBP SELP SCN2B USH1C KRT37 INTS14 TADA3 SCMH1 PMF1 ZNF532 MRPS18A DMD CSNK2B ZNF234 BID DRICH1 ZNF609 HNRNPDL ELP6 GSTA4 AKT3 TMCO6 WWC2 GRIA4
ZNF205 ALG8 FABP2 KYAT1 LINC01711 GPR45 CLASP1 ANKRD28 PRR14 RPL30 DLGAP4 LYN PI4K2A PLK3 GCGR EIF3J FKBP4 FAM186A ACKR2 SLC35A2 QRICH1 RPL41 EFHD2 RPS20 COMMD9
